Organism: Homo sapiens
Source: Harmonizome dataset LINCS L1000 CMAP Signatures of Differentially Expressed Genes for Small Molecules
Set type: small molecule perturbation
Association: gene-small molecule associations by differential expression of gene following small molecule perturbation
Measurement: gene expression by L1000 assay

Increased expression (52):
HSD11B1, CHAC1, GPNMB, MMP7, RARRES2, TSC22D3, CPE, MT1F, HSPA6, HSPA1A, NVL, CCND2, SNAI2, MAN1A1, FGFR2, CCNG2, INSIG1, KRT23, DEPP1, SHMT2, ARNT2, NUAK1, TFAP2A, RAC2, FN1,
CFB, SLC2A6, ARMCX1, PNMA8A, CXCL9, 1060P11.3, ASNS, SLC38A2, ADGRG2, THBS2, GBP2, RNF167, MS4A1, RTN2, OSBPL10, HSPA8, NPTX2, MT1X, CD40, DENND1B, PCSK1, TRIM2, EPYC, CTSK, DDIT3,
SYT1, DDIT4

Decreased expression (28):
- AGR2 (anterior gradient 2, protein disulphide isomerase family member)
- CEACAM6 (CEA cell adhesion molecule 6)
- GOLM1 (golgi membrane protein 1)
- SERPINA3 (serpin family A member 3)
- PLAC8 (placenta associated 8)
- SRC (SRC proto-oncogene, non-receptor tyrosine kinase)
- IL6ST (interleukin 6 cytokine family signal transducer)
- GPRC5A (G protein-coupled receptor class C group 5 member A)
- TPM4 (tropomyosin 4)
- SCARB2 (scavenger receptor class B member 2)
- NFATC3 (nuclear factor of activated T cells 3)
- HIP1 (huntingtin interacting protein 1)
- SLC4A4 (solute carrier family 4 member 4)
- CCND1 (cyclin D1)
- CXCL8 (C-X-C motif chemokine ligand 8)
- ERBB4 (erb-b2 receptor tyrosine kinase 4)
- TNNC1 (troponin C1, slow skeletal and cardiac type)
- NRIP1 (nuclear receptor interacting protein 1)
- NPR3 (natriuretic peptide receptor 3)
- RHOBTB3 (Rho related BTB domain containing 3)
- RPS11 (ribosomal protein S11)
- S100A2 (S100 calcium binding protein A2)
- CRISP3 (cysteine rich secretory protein 3)
- CTSH (cathepsin H)
- CTSG (cathepsin G)
- MYB (MYB proto-oncogene, transcription factor)
- TENT5A (terminal nucleotidyltransferase 5A)
- TBX2 (T-box transcription factor 2)

Gene set: BRD-K46692335_-666_MCF7_6.0_h_10.0_um
